LJP006 HME1 3H-AS-605240-10
Homo sapiens, Enrichr library LINCS L1000 Chem Pert

Set type: genes differentially expressed after treatment with a drug or compound
Resource: https://clue.io/

Up-regulated or higher (67):
- ARID5B (AT-rich interaction domain 5B)
- ASNS (asparagine synthetase (glutamine-hydrolyzing))
- ASS1 (argininosuccinate synthase 1)
- ATF3 (activating transcription factor 3)
- ATP1B1 (ATPase Na+/K+ transporting subunit beta 1)
- BLVRB (biliverdin reductase B)
- CARS1 (cysteinyl-tRNA synthetase 1)
- CBS (cystathionine beta-synthase)
- CEBPD (CCAAT enhancer binding protein delta)
- CHAC1 (ChaC glutathione specific gamma-glutamylcyclotransferase 1)
- CLU (clusterin)
- CREB1 (cAMP responsive element binding protein 1)
- CRELD2 (CRELD disulfide isomerase 2)
- CRYAB (crystallin alpha B)
- CTH (cystathionine gamma-lyase)
- CXCL2 (C-X-C motif chemokine ligand 2)
- DAPK1 (death associated protein kinase 1)
- DDIT3 (DNA damage inducible transcript 3)
- DDIT4 (DNA damage inducible transcript 4)
- DEPP1 (DEPP autophagy regulator 1)
- DOK5 (docking protein 5)
- EDN1 (endothelin 1)
- FAM107A (family with sequence similarity 107 member A)
- FTH1 (ferritin heavy chain 1)
- GADD45A (growth arrest and DNA damage inducible alpha)
- GADD45B (growth arrest and DNA damage inducible beta)
- GNAI1 (G protein subunit alpha i1)
- GUSBP11 (GUSB pseudogene 11)
- HERPUD1 (homocysteine inducible ER protein with ubiquitin like domain 1)
- HSP90B1 (heat shock protein 90 beta family member 1)
- HSPA2 (heat shock protein family A (Hsp70) member 2)
- HSPA6 (heat shock protein family A (Hsp70) member 6)
- IGKV1-5 (immunoglobulin kappa variable 1-5)
- ITM2A (integral membrane protein 2A)
- KCNJ16 (potassium inwardly rectifying channel subfamily J member 16)
- LRRN3 (leucine rich repeat neuronal 3)
- MAP7 (microtubule associated protein 7)
- MFAP3L (microfibril associated protein 3 like)
- MZB1 (marginal zone B and B1 cell specific protein)
- NEAT1 (nuclear paraspeckle assembly transcript 1)
- NFIL3 (nuclear factor, interleukin 3 regulated)
- NFKBIA (NFKB inhibitor alpha)
- NIBAN1 (niban apoptosis regulator 1)
- NUPR1 (nuclear protein 1, transcriptional regulator)
- OXTR (oxytocin receptor)
- PCK2 (phosphoenolpyruvate carboxykinase 2, mitochondrial)
- PDGFC (platelet derived growth factor C)
- PEG10 (paternally expressed 10)
- PER3 (period circadian regulator 3)
- PGRMC2 (progesterone receptor membrane component 2)
- PLAAT3 (phospholipase A and acyltransferase 3)
- PLAGL1 (PLAG1 like zinc finger 1)
- PMAIP1 (phorbol-12-myristate-13-acetate-induced protein 1)
- PSAT1 (phosphoserine aminotransferase 1)
- PSG5 (pregnancy specific beta-1-glycoprotein 5)
- PSPH (phosphoserine phosphatase)
- SLC2A1 (solute carrier family 2 member 1)
- SOD2 (superoxide dismutase 2)
- STC2 (stanniocalcin 2)
- TLE1 (TLE family member 1, transcriptional corepressor)
- TNFAIP3 (TNF alpha induced protein 3)
- TSC22D3 (TSC22 domain family member 3)
- UCHL1 (ubiquitin C-terminal hydrolase L1)
- WARS1 (tryptophanyl-tRNA synthetase 1)
- WSB1 (WD repeat and SOCS box containing 1)
- XBP1 (X-box binding protein 1)
- ZSCAN18 (zinc finger and SCAN domain containing 18)

Down-regulated or lower (85):
SPRY2, TM4SF1, TOX3, STX1A, TEX10, NELL2, ST3GAL5, DUSP4, GAL, HMGA2, MARCKSL1, RRS1, FABP4, EGR3, CEACAM6, TACC2, CSTA, MLPH, SLC20A1, HNMT, APOE, FOSL1, CD9, OLFM4, BCL2A1,
RNF128, NQO1, RGS4, JAG1, CEACAM5, TRIB2, AREG, HSPH1, SPRY4, PTPRN2, TGFA, KYNU, GPX2, EFHD2, CDCA4, PDGFA, FASTKD5, RAB38, PLAC8, TGFBR2, SH3BGRL3, LDLR, TFF1, EIF5A, ACTN1,
TFF3, PDP1, DUSP6, NT5E, CEACAM1, ITGA6, PHLDA1, SORL1, ETV1, PLAT, CCND1, COQ8A, CD200, THBS1, LPXN, STC1, MMP9, MYC, ELK3, PRKCD, SATB2, NGRN, EMP2, PLEK2, FERMT1,
TLR4, F2RL1, PNP, KCNJ15, ENC1, PI3, SLCO4A1, S100A12, LTBP2, TGM2
